Gene set: CPC013 NPC 24H-s-8599-10.0
Species: Homo sapiens
Database: Enrichr library LINCS L1000 Chem Pert
Set type: genes differentially expressed after treatment with a drug or compound
Resource: https://clue.io/

Up-regulated or higher (73):
- ADCY2 (adenylate cyclase 2)
- ADH5 (alcohol dehydrogenase 5 (class III), chi polypeptide)
- ALDOB (aldolase, fructose-bisphosphate B)
- ANK1 (ankyrin 1)
- ANKRD12 (ankyrin repeat domain 12)
- ANP32A (acidic nuclear phosphoprotein 32 family member A)
- AOX1 (aldehyde oxidase 1)
- AP3S2 (adaptor related protein complex 3 subunit sigma 2)
- APMAP (adipocyte plasma membrane associated protein)
- ARFGAP1 (ARF GTPase activating protein 1)
- ASB4 (ankyrin repeat and SOCS box containing 4)
- ASRGL1 (asparaginase and isoaspartyl peptidase 1)
- ATP8A1 (ATPase phospholipid transporting 8A1)
- BRCA2 (BRCA2 DNA repair associated)
- BTF3P11 (basic transcription factor 3 pseudogene 11)
- C5 (complement C5)
- CCL25 (C-C motif chemokine ligand 25)
- CD81 (CD81 molecule)
- CDC14B (cell division cycle 14B)
- CDH3 (cadherin 3)
- CDHR1 (cadherin related family member 1)
- CEP97 (centrosomal protein 97)
- CMAS (cytidine monophosphate N-acetylneuraminic acid synthetase)
- COL8A2 (collagen type VIII alpha 2 chain)
- CPA4 (carboxypeptidase A4)
- CREB1 (cAMP responsive element binding protein 1)
- CRTC3 (CREB regulated transcription coactivator 3)
- CRY2 (cryptochrome circadian regulator 2)
- CTRB2 (chymotrypsinogen B2)
- CYP2E1 (cytochrome P450 family 2 subfamily E member 1)
- CYP2W1 (cytochrome P450 family 2 subfamily W member 1)
- DCAF10 (DDB1 and CUL4 associated factor 10)
- DNAH9 (dynein axonemal heavy chain 9)
- DNMT1 (DNA methyltransferase 1)
- DRD2 (dopamine receptor D2)
- ENTREP3 (endosomal transmembrane epsin interactor 3)
- EP300 (EP300 lysine acetyltransferase)
- EPHX2 (epoxide hydrolase 2)
- ERLIN1 (ER lipid raft associated 1)
- GOLGA1 (golgin A1)
- GRID2 (glutamate ionotropic receptor delta type subunit 2)
- GRIK1 (glutamate ionotropic receptor kainate type subunit 1)
- HSPA1L (heat shock protein family A (Hsp70) member 1 like)
- IFNA2 (interferon alpha 2)
- IFNGR1 (interferon gamma receptor 1)
- IL16 (interleukin 16)
- JUN (Jun proto-oncogene, AP-1 transcription factor subunit)
- KCND3 (potassium voltage-gated channel subfamily D member 3)
- LOC100170939
- MAP2K3 (mitogen-activated protein kinase kinase 3)
- METTL4 (methyltransferase 4, N6-adenosine)
- MVB12B (multivesicular body subunit 12B)
- NOC2L (NOC2 like nucleolar associated transcriptional repressor)
- NPRL3 (NPR3 like, GATOR1 complex subunit)
- NR3C1 (nuclear receptor subfamily 3 group C member 1)
- NRTN (neurturin)
- OGT (O-linked N-acetylglucosamine (GlcNAc) transferase)
- PPARG (peroxisome proliferator activated receptor gamma)
- PRKAG2 (protein kinase AMP-activated non-catalytic subunit gamma 2)
- PTBP2 (polypyrimidine tract binding protein 2)
- PTK2B (protein tyrosine kinase 2 beta)
- RBM15B (RNA binding motif protein 15B)
- RPAP1 (RNA polymerase II associated protein 1)
- RRP8 (ribosomal RNA processing 8)
- SFRP1 (secreted frizzled related protein 1)
- SGCB (sarcoglycan beta)
- SNCA (synuclein alpha)
- STXBP2 (syntaxin binding protein 2)
- TAF4 (TATA-box binding protein associated factor 4)
- TCF12 (transcription factor 12)
- TJAP1 (tight junction associated protein 1)
- TRIM13 (tripartite motif containing 13)
- UBE2C (ubiquitin conjugating enzyme E2 C)

Down-regulated or lower (40):
- PPID (peptidylprolyl isomerase D)
- UTP25 (UTP25 small subunit processome component)
- HAVCR1 (hepatitis A virus cellular receptor 1)
- ABCA6 (ATP binding cassette subfamily A member 6)
- CEACAM3 (CEA cell adhesion molecule 3)
- COL16A1 (collagen type XVI alpha 1 chain)
- ANK2 (ankyrin 2)
- BHLHE40 (basic helix-loop-helix family member e40)
- C6orf62 (chromosome 6 open reading frame 62)
- COLGALT2 (collagen beta(1-O)galactosyltransferase 2)
- NENF (neudesin neurotrophic factor)
- AURKA (aurora kinase A)
- CALCRL (calcitonin receptor like receptor)
- KIF14 (kinesin family member 14)
- ACTN2 (actinin alpha 2)
- AKT1 (AKT serine/threonine kinase 1)
- AMACR (alpha-methylacyl-CoA racemase)
- FAS (Fas cell surface death receptor)
- AKAP9 (A-kinase anchoring protein 9)
- AQP1 (aquaporin 1 (Colton blood group))
- HFE (homeostatic iron regulator)
- ATF7IP (activating transcription factor 7 interacting protein)
- FOXO3 (forkhead box O3)
- CDKN2D (cyclin dependent kinase inhibitor 2D)
- PPWD1 (peptidylprolyl isomerase domain and WD repeat containing 1)
- RAB4A (RAB4A, member RAS oncogene family)
- DTNA (dystrobrevin alpha)
- DPY19L2P2 (DPY19L2 pseudogene 2)
- DNPH1 (2'-deoxynucleoside 5'-phosphate N-hydrolase 1)
- KNOP1 (lysine rich nucleolar protein 1)
- IGFBP2 (insulin like growth factor binding protein 2)
- BCLAF1 (BCL2 associated transcription factor 1)
- ASMT (acetylserotonin O-methyltransferase)
- CNPY2 (canopy FGF signaling regulator 2)
- GYG2 (glycogenin 2)
- PDIA6 (protein disulfide isomerase family A member 6)
- CA4 (carbonic anhydrase 4)
- HDAC6 (histone deacetylase 6)
- CPS1-IT1 (CPS1 intronic transcript 1)
- IGFBP1 (insulin like growth factor binding protein 1)
